Organism: Homo sapiens
Source: Enrichr library LINCS L1000 Chem Pert
Set type: genes differentially expressed after treatment with a drug or compound
Resource: https://clue.io/

Up-regulated or higher (194):
GCFC2, TKFC, FDFT1, ENTPD1, HK1, DDX24, CFLAR, ACTL7A, HDGFL3, CCDC87, CROCC, CCPG1, BMP10, FBXW11, APOC4, MPC2, THAP11, ARHGAP33, EPN2, H2AX, HMGN4, ETV5, COLGALT2, LINC03124, CBX7,
MAIP1, TEFM, SPATA6, NPIPB3, HSD17B11, ASRGL1, C2CD5, GRID2, FOXE1, DGLUCY, PAX8, ALDH7A1, CDK1, CAP1, AK2, CNKSR1, DMWD, ERG, CCP110, FSCN1, STXBP2, BPESC1, GDI2, GPC4, AKR1C2,
PPP2R5D, DGUOK, CCL25, VWA7, DTL, RENBP, ASGR2, COLEC10, TBC1D1, CAT, TRMO, SSBP2, PKP3, CBLL1, EDEM3, HERC6, DENND2D, ARHGEF15, CRLF2, CPD, HBB, WASHC3, NR0B1, PROS1, DNMT3L,
NOTCH1, DTX3, DAP, RRAGA, CACNA2D3, CTBP2, DAG1, HNRNPH2, KLHDC2, FOXA2, PEG3, DSE, ESR2, HCRTR2, CHEK1, FHIP2B, STIMATE, CHEK2, PLS1, TIGAR, GTF2F1, AGBL2, RETREG2, ITGB4, ERBIN,
C5, DCAF10, ENTREP3, ELAVL1, CCDC144A, GRM4, PRKAG2, HSBP1, EPOR, ERLIN1, FBXO9, CBX6, ARIH1, CDH3, GNAS, HDAC5, PNKP, BRCA1, CBFA2T3, CELSR3, HEMK1, COQ8B, CALM1, VAV3, ADH1B,
NUP160, ICAM1, FBN1, FAAP100, GRIK1, FKSG49, MNAT1, EFNB1, COPS7A, RALBP1, NR0B2, GRM7, DIO3, RPA2, CANX, PTPN12, RBKS, CDHR1, GRSF1, APEH, DAAM2, ENPEP, CFP, KRT12, AP3D1,
DNAJB1, POLE2, TACR2, CRTAC1, HCG4B, BTF3P11, EIF5B, EZH1, APBA1, BUB1, SPEN, YJU2, STAT3, GTSE1, ACLY, MPIG6B, EN1, ARHGAP35, CCND1, SMC1A, CEP76, DCUN1D4, SPACA9, ETV6, RPS6,
RPS5, POLD4, CYP51A1, CAV2, ABRAXAS2, PRUNE2, SLC27A3, GATD3, HLA-B, NABP1, LOC220594, FNDC3B, ANP32A, SDHAF3, GSTT1, CPED1, TMEM39B, CORIN, CDKL1

Down-regulated or lower (191):
BAZ2A, NR3C2, NTRK2, WASF3, KNOP1, ATP6V0E1, NDUFS3, IGF1R, ATP8B2, DNPH1, CAPRIN2, ADGRE3, HAVCR1, FXYD3, AP4S1, ITIH3, ASMTL, FOXO3, BBIP1, H2AC8, EBP, PIGB, BRCA2, AKR1C1, FGFR1,
FAM182B, CDK16, CDC14B, ARID3B, COL10A1, DPY19L2P2, ARID1A, DEGS1, NPRL3, SUGCT, FCAR, FBXW4P1, DDX27, ACTR5, RPL39L, ALCAM, KLC1, GFI1B, PTPN1, CDC123, ASB1, BNC1, DNAJC22, CDC16, LDB3,
CD47, CPA2, DNAAF1, PUF60, DNAJB5, LSR, ODAD2, DCAF8, ACTB, CEACAM5, MYO1F, COPZ1, STAT5B, POU4F2, CIAO3, CASP1, SNTB2, GATA2, NR1H2, PTPRJ, PRR14, FERMT2, PEBP1, GINS3, SLITRK2,
ASAP3, DUSP3, ACYP2, ARAP3, DOT1L, OR10J1, IKBKB, CD69, NENF, POU4F3, CCL22, TEDC2, DPT, GNA11, CHIC2, KYAT3, CPNE6, CAPNS1, ARMC8, ATP6V0A2, KERA, DTNA, AP1S1, SPRING1, DLD,
DLK2, ALOX5AP, CSGALNACT2, CHML, ATP8B4, CRISP3, KIFBP, NALF2, ART3, COL11A2, NR2C2, DAXX, BIN3-IT1, PRDM2, CLN3, PRKACA, DAG1, ZC2HC1C, LINC01565, APAF1, COX7C, CAPRIN1, GABRG2, CDC42SE1, CFLAR,
GK, PRSS23, EPHA4, PPP1R7, ANKRD27, PLXNC1, OXCT1, CCNC, GTF2A1, IGFBP6, AMACR, BABAM2, FGFR3, NRXN2, COPE, AHCYL2, CDC14A, CYP1A1, ANAPC5, BHLHE40, ITIH4, ADGRB3, CCS, TWF2, ALPL,
FAM13A, FRAT2, TMEM97, ELMO1, CRK, EEF1D, CES3, API5, AZGP1, GYG2, NUMA1, AICDA, ACOT7, EGFR, CCDC40, RPL23AP7, PMS2P3, IFNA14, ACBD3, LINC00574, KCNN2, KNG1, HLA-DRA, CTSE, LINC01558,
ACSBG1, ZNF821, PTTG2, CABP1, ULK2, FLJ11292, CCDC33, JAG1, PPIG, BCL6, ATP5MJ, SEC61A2, IMPG1, GML, PTPRC, CTNNA1

Gene list: CPC006 A375 24H-BRD-A31107743-0.09
